Set: Ampiroxicam-94 mg/kg in CMC-Rat-Kidney-1d
Species: Rattus norvegicus
Database: Enrichr library DrugMatrix
Set type: genes differentially expressed in rat or human cells and tissues after a compound
Resource: https://ntp.niehs.nih.gov/drugmatrix/

Up-regulated or higher (324):
Capn15 Thnsl2 Src Nlgn2 Selenof LOC103690178 Bckdhb Rdh16 Me1 Idh3g Pcca Nptxr Aifm1 Rnf5 Mccc1 Rb1 Dstn Serpini2 RGD1561181 Gng13 Gstp1 Nudt4 Erp29 Nme1 Ube2b
S100a9 Pbld1 Mapt Cdkn2c Pxmp2 Ranbp1 Cmpk1 Umod Ndufa10l1 Ivns1abp Tns1 Snx3 Glod5 Calm2 Hnmt Chpt1 Rpl10 Etfb Calb1 Tubb4b Ptprj Anp32e Tram1 Grn Tmem9b
Acsl4 Shmt2 Bri3 Tff3 Sptbn1 Cryz RT1-Da Acadm Msmo1 Abi1 Slc22a19 Rps3a C10h5orf15 Stt3b Gclm Ipo7 Vdac2 Ap3m1 Pcna Lamp2 Psma1 Nedd8 Anp32a Scd2 Dennd5a
Timm17a Prc1 Agtrap Marcks Ccdc47 Vps51 Klk1b3 Cdc42 Rps8 Cela1 Prr13 Tmcc2 Fads1 Ppp2r1b Niban2 Mrps12 Rack1 G0s2 Cox7a2l Hspa5 Fah Pck1 Banf1 C1qa Slc4a4
Ppp1cc Pdk2 Ppm1b Dapk1 Ggh Gamt Mxd4 Atad1 Pfdn1 Rab5a Eif5b-ps1 Slc25a10 Prdx1 Txnip Atp5mc3 Adh1c Psma5 Rpl29 Dars1 Wsb2 Cycs Hoga1 Tpt1 Gldc Bckdk
Isg20l1 Tcp1 Tmed10 Faap24 P4hb Cxcl12 Eci3 Tmem176a Tagln2 Agxt2 Hnrnpf Ctss Pnp Snrpel1 Atp5po Hmgb2 Cfl1 Cyb5b Rnf10 Dusp7 Rpl32 Pccb Psmg1 Mgp Macroh2a1
Canx Selenop Dhtkd1 Mgat3 Lsp1 Galnt11 Tubb5 Maf Lrpprc Ptpro Npc2 Ddx6 Gstm1 Ndufaf8 Copz1 Hmgb1 Uqcrh Tsn Rab11fip3 Acaa2 Thada Hspe1 Ndufv2 Ipmk Scn4a
Oxa1l Vdac3 Gfm1 Isoc2b Gatm Defb1 Perp Sc5d Clec4a3 Pyroxd2 Kmt5a C17h6orf62-ps1 Pnrc1 Adora3 Usp5 Ctsd Gdi2 Gabarap Cpd Dlat Mtarc2 Plekhb2 Cyp51 Fam111a Cp
Tsc22d1 Slco1a1 Ces1c Ldhb Pabir1 Mapk8ip1 Rps19 Mmp2 Ca2 Tm9sf2 Ephx1 Cisd3 Apcs Rbp1 Cyp4a8 Slc22a12 Acsl3 Bcap31 Wipf1 Anpep Ak4 Ak3 Anxa5 Lgals3bp Clta
Id2 Tnf Pgam1 Hibadh Esd Egf Mrpl52 Mrpl11 Pld2 Paics C1qb Cltrn Slc25a3 Cbs Popdc2 Stx7 Napa Zc3h15-ps3 Bzw1 Galnt2 Spp1 Tuba1b Npm1 Atp6v1h Tacr1
Calm3 Fth1 Park7 Ciapin1 Rpl10a Hrg Snrnp27 Tmed2 Slc38a3 Khk Fmo3 Cth Fh Pgk1 Anapc5 Hnrnpa1 Slc38a2 Cnn3 Rnaset2 Ndufb10 Slc17a5 Chd1l Epcam Cd48 Mpst
Foxa3 Ccng1 C1qc Kdelr1 Eif3h Rtl8a Slco2b1 Alas2 Tfrc Pgrmc1 Inhbe Cox5a RGD1565157 Immt Puf60 Kcna2 Slco1a8 Baat Stmn1 Hmgn3 Tmbim6 Mdh1 Yipf4 Ptpn11 Ybx1
Snx2 Cd63 Ndufb5 Atp5mc2 Lcp1 Ppp2ca Ghdc Rhoa St6galnac3 Rida Tspan8 Prph Psma2 Echs1 Akr7a3 Ankrd13c Dnaaf9 Rps17 Pts Ybx3 Coa5 Bmal1 Ndrg1 Ccnt2

Down-regulated or lower (276):
Acadl, Acads, Acat1, Acsm2, Acss2, Acta2, Acy1, Adss2, Ak2, Akr1a1, Akr1b1, Aldh3a2, Anapc2, Anapc4, Ankrd10, Apoe, Apoo, Arid2, Arl6ip5, Aspa, Atp1b1, Atp5f1a, Atp5f1d, Atp6ap2, Atp6v0b,
Atp6v0e2, Atp6v1c1, Atrnl1, Babam2, Bin3, Bkgd, Bola1, Bsg, Btf3, C18h18orf32, Calml4, Cand1, Capg, Ccn2, Cdc50a, Cdh1, Cdo1, Ciao2b, Cib1, Cisd1, Clcnka, Cltc, Cmbl, Cndp1, Col4a5,
Copb2, Cops4, Cops6, Cotl1, Cox14, Cox7b, Cryab, Csde1, Cstb, Ctsl, Cxxc5, Cyb5a, Cyp2e1, Dcn, Dcxr, Degs1, Depp1, Dexi, Dio1, Dis3l, Dpp7, Dusp3, Dync1li2, Eif2s1, Eif4g2,
Emc10, Emc3, Enpep, Ephx2, Exosc5, Ezr, Fam20c, Fam76a, Fbh1, Fbxo9, Fbxw5, Fgl2, Folr1, Fuca1, G3bp2, Gal, Gbe1, Gc, Gclc, Gda, Gga3, Glb1, Glul, Glyatl2, Gnb1,
Golga7, Gpha2, Gpx3, Grhpr, Gsta2, Gstt3, H1f0, Hadh, Hadhb, Hao2, Hddc3, Hmga2, Hnrnpk, Hspa8, Iah1, Igfbp5, Ip6k1, Isyna1, Itm2c, Jade1, Kat2b, Kctd6, Kgd4, Krcc1, Krt7,
Kti12, Lamp1, Ldha, LOC685548, LOC690109, Lrp2, Ltap1, Lyplal1, Macrod1, Maf1, Mat2b, Mcee, Mgst1, Mif, Mpc1, Mrfap1, Mrpl15, Mrpl16, Mrpl17, Mrps23, Mrps33, Mrps35, Mrps7, Msrb1, Mtm1,
Myh9, Naa60, Nat8f3, Ncbp1, Ndufa5, Ndufb11, Ndufb8, Ndufs2, Nedd4, Nisch, Nit1, Nnt, Nomo1, Nop9, Nr0b2, Nrep, Odc1, Oplah, Osgin1, Pacc1, Pah, Palm2akap2, Parp16, Pex5, Pfdn5,
Phb2, Picalm, Plau, Plcg1, Plpbp, Pnpla2, Ppp1ca, Ppp1r1a, Prdx2, Prodh2, Prr14l, Psmb3, Psmc2, Ptcd3, Ptger3, Pttg1ip, Rab11fip5, Rab29, Rbis, Rbm39, Rbpms, Retsat, Rhoc, Rin2, Rnpep,
Rpl39, Rpl6, Rps10, Rps15, Rps20, Rraga, Rrp7a, S100a1, S100a16, S100a4, Samm50, Sar1b, Scoc, Sdhb, Selenbp1, Selenoh, Sephs2, Septin4, Sert1, Sfpq, Slc19a1, Slc22a1, Slc22a18, Slc25a36, Slc25a45,
Slc27a2, Slc37a4, Slc3a1, Slc66a2, Slc6a8, Slc7a12, Smad5, Snrpb, Snw1, Snx5, Sod1, Sostdc1, Sparc, Strip1, Sugp2, Sult1c2a, Sumo3, Swi5, Sytl2, Tbc1d10a, Tbca, Tgm2, Tjp1, Tle2, Tln1,
Tmem14c, Tmem150a, Tmem205, Tmem223, Tmem252, Tmem256, Tmlhe, Tnc, Tnfsf12, Tprg1l, Trappc6a, Tsen34, Tsku, Tspan3, Tst, Txn1, Use1, Uso1, Vkorc1, Wapl, Wbp2, Yrdc, Zfp36l1, Zfp541, Zfx,
Zfyve21
